# BRD-K14324645_BJM-AF-64 BRD-K14324645_A375_6.0_h_10.0_um

Organism: Homo sapiens
Source: Harmonizome dataset LINCS L1000 CMAP Signatures of Differentially Expressed Genes for Small Molecules
Set type: small molecule perturbation
Association: gene-small molecule associations by differential expression of gene following small molecule perturbation
Measurement: gene expression by L1000 assay

Increased expression (15):
- VWF (von Willebrand factor)
- IGFBP2 (insulin like growth factor binding protein 2)
- GSN (gelsolin)
- MMP12 (matrix metallopeptidase 12)
- ADGRG6 (adhesion G protein-coupled receptor G6)
- ALDH1A1 (aldehyde dehydrogenase 1 family member A1)
- CCL5 (C-C motif chemokine ligand 5)
- CAV1 (caveolin 1)
- STAT1 (signal transducer and activator of transcription 1)
- CST7 (cystatin F)
- CSTA (cystatin A)
- 1060P11.3
- GALNT12 (polypeptide N-acetylgalactosaminyltransferase 12)
- PRAME (PRAME nuclear receptor transcriptional regulator)
- CXCL9 (C-X-C motif chemokine ligand 9)

Decreased expression (19):
SCGB2A2 TFPI2 PELI1 CRABP1 BCL6 HSPA1A SNX7 CLDN3 CDH11 CADM1 RBP1 PXDN CX3CR1 CXCL14 SCGB2A1 MS4A6A DKK3 SAMD4A MYBPC1
